CRCGN017_MCF10A.TP53.M_24H:O01
Homo sapiens, Harmonizome dataset Carcinogenome Chemical Perturbation Carcinogenicity Signatures

UnTrt perturbation at 24 h in MCF10A.TP53.M (Carcinogenome)

Set type: small molecule perturbation
Association: gene-small molecule perturbation associations by differential expression of gene following small molecule perturbation
Measurement: gene expression by L1000 assay

Increased expression (57):
PEX11A SSBP2 CASP2 RBBP5 CERK ARPC4-TTLL3 NUTF2 CAPN1 BAD TOMM22 RLIG1 EIF2S3 PPP1R3C TMSB15B PECR SSR3 DCTN3 MPC2 PHKA1 UBR7 NOSIP TBX2 RAB8A AGR2 TAX1BP3
MTA2 CAPZA2 TBC1D10C REEP1 WDR76 AP3S1 CEPT1 NDUFS6 SMARCD3 SNRNP40 NUP54 LSM2 ADRB2 SNRPF LYRM1 BIK TBXA2R NDUFB3 U2AF2 NME7 BLOC1S1 PPP1CA NMU SPEG LDAF1
CGRRF1 TEAD1 DNAJC15 RWDD1 TRMT112 THADA SPPL2A

Decreased expression (38):
- IARS2 (isoleucyl-tRNA synthetase 2, mitochondrial)
- HMG20B (high mobility group 20B)
- PYGL (glycogen phosphorylase L)
- SLC7A5 (solute carrier family 7 member 5)
- MACF1 (microtubule actin crosslinking factor 1)
- SLC38A10 (solute carrier family 38 member 10)
- RNF44 (ring finger protein 44)
- BRD7 (bromodomain containing 7)
- MYO5A (myosin VA)
- MARF1 (meiosis regulator and mRNA stability factor 1)
- NPIPB5 (nuclear pore complex interacting protein family member B5)
- CES3 (carboxylesterase 3)
- CD1D (CD1d molecule)
- SMARCA1 (SNF2 related chromatin remodeling ATPase 1)
- KAT2A (lysine acetyltransferase 2A)
- CSP2 (CS pseudogene 2)
- SULT1B1 (sulfotransferase family 1B member 1)
- PCNT (pericentrin)
- TRIB3 (tribbles pseudokinase 3)
- RHOG (ras homolog family member G)
- TERF2IP (TERF2 interacting protein)
- TUG1 (taurine up-regulated 1)
- CPT1B (carnitine palmitoyltransferase 1B)
- DNAJC10 (DnaJ heat shock protein family (Hsp40) member C10)
- AIDA (axin interactor, dorsalization associated)
- DEPDC5 (DEP domain containing 5, GATOR1 subcomplex subunit)
- NINL (ninein like)
- KCTD13 (potassium channel tetramerization domain containing 13)
- MTR (5-methyltetrahydrofolate-homocysteine methyltransferase)
- SEMA3G (semaphorin 3G)
- KIF16B (kinesin family member 16B)
- JAM3 (junctional adhesion molecule 3)
- P2RX4 (purinergic receptor P2X 4)
- B4GALT6 (beta-1,4-galactosyltransferase 6)
- PARN (poly(A)-specific ribonuclease)
- WDR26 (WD repeat domain 26)
- TTC17 (tetratricopeptide repeat domain 17)
- SLCO5A1 (solute carrier organic anion transporter family member 5A1)
